Organism: Homo sapiens
Source: Enrichr library LINCS L1000 Chem Pert Consensus Sigs
Set type: genes differentially expressed after treatment with a drug or compound
Resource: https://maayanlab.cloud/sigcom-lincs/#/Download

Up-regulated or higher (245):
AACS, ABHD2, ABHD4, ACACA, ACAT2, ACKR3, ACLY, ACOX2, ACP5, ACSL3, AHNAK2, ALDOC, AMDHD2, ANGPTL2, ANKRD10, APH1A, ARHGEF3, ARL4C, ARL8B, ARMCX1, ASAH1, ASNS, ASXL2, ATP6V1C1, BASP1,
BHLHE40, BLVRB, CALHM2, CAPG, CBLB, CCN3, CCNG2, CD52, CDC25B, CDK4, CEACAM5, CEMIP, CETN2, CFB, CHI3L1, CLN3, COL10A1, COL14A1, COLEC12, CPA3, CRABP2, CRISPLD2, CRYBG1, CSTB, CTNS,
CTSA, CTSK, CUTA, CYP1B1, CYP51A1, DBI, DCLK1, DDIT3, DDIT4, DHCR24, DHCR7, DOK5, DPP4, DPYSL2, DUSP3, DUSP5, DYRK3, EBP, EEIG1, ELOVL6, EMP3, ENTPD1, ERG28, FADS1, FADS2,
FAM117A, FAM50A, FAP, FASN, FDFT1, FDPS, FST, FTH1, FZD2, G6PD, GALNT7, GAS1, GDF15, GEM, GM2A, GNPDA1, GPNMB, GPR137B, GPX4, GREM1, GRN, HEXB, HMG20B, HMGB2, HMGCR,
HMGCS1, HMOX1, HS1BP3, HSD17B14, HSD17B7, IDH1, IDI1, IFI30, IFIT3, IGF2BP3, IL1RN, INSIG1, IQCE, IRS2, JUND, KLF11, KRT19, LAMP1, LDLR, LEF1, LIPA, LPCAT1, LPIN1, LRRC15, LRRC32,
LSS, LY96, MAFB, MAP3K5, MCTP1, MDK, MEIS2, MFAP2, MGAT4B, MLPH, MMD, MME, MSMO1, MVD, MYO1D, NAV2, NCF2, NEU1, NMI, NPC1, NPC2, NSDHL, NUPR1, OLFML2B, ORAI3,
PANK3, PBX3, PCGF2, PDGFRL, PEG10, PEPD, PER3, PGD, PHYH, PIR, PLPP3, PLXNC1, PLXND1, PNMA1, PNPLA3, POR, PRUNE2, PSMB8, PSMB9, QPRT, RAB32, RAB5B, RAB9A, RAP2A, RDH11,
RETREG2, RHOBTB3, RRAGC, RRAGD, RXRA, S100A14, SC5D, SCD, SDCBP, SERINC5, SFRP4, SH3BP5, SHISAL1, SHMT2, SLC12A2, SLC15A3, SLC16A6, SLC25A1, SLC25A13, SLC2A10, SLC2A6, SLC38A6, SLC3A2, SLC67A1, SLC7A11,
SLC7A7, SLC7A8, SOX4, SOX9, SPON2, SPP1, SQLE, SQSTM1, SRD5A1, SREBF1, SREBF2, SRPX, TAPBP, TFF1, TGIF1, THBS2, TKT, TM4SF1, TM4SF4, TM7SF2, TMEM135, TMEM158, TMEM97, TNIK, TPP1,
TPSAB1, TPSB2, TRIB2, TRIB3, TTC3, UAP1L1, UGDH, VAT1, VEGFA, WASHC4, WBP2, WDR19, WIPI1, WLS, XPOT, XYLT1, ZCCHC14, ZFP36L1, ZFP36L2, ZMIZ1

Down-regulated or lower (248):
ABCG1 ACSL5 ACTG2 ADAM28 ADIRF AKAP12 ALOX5AP AMIGO2 AMOTL2 ANGPTL4 APBA2 AQP1 AQP3 AREG ARHGAP29 ARHGDIB ASRGL1 ATP5MG AXL BCHE BDNF BEND5 BEX1 BNIP3 BOP1
BTBD3 BTG3 C3 CA2 CASP2 CAV2 CCL20 CCN1 CCN2 CCNE2 CD2 CD200 CD69 CDC25A CDC45 CDC6 CEACAM8 CFH CHORDC1 CITED2 CLCA4 CLDN1 CNN1 COL4A5 COL4A6
COPS3 CP CPM CRIM1 CRK CRLF1 CRYAB CSGALNACT1 CSRP1 CSRP2 CXADR CXCL1 CXCL2 CXCL8 CYCS CYP24A1 CYTL1 DCK DDX3Y DEFA4 DEFB1 DLC1 DNAJA3 DNAJB4 DSP
EDN3 EEF1A2 EIF1AY EIF5A ELANE ELK3 ENC1 EOGT EPB41L2 EREG F2RL1 F3 FAM216A FAS FHL1 FHL2 FILIP1L FLNC FOS FOSB FYB1 GABPB1 GADD45B GLIPR1 GRAMD2B
GSTM3 GYS1 GZMK HOPX HPS5 HSPA8 HSPB8 ID1 ID3 IER3 IGFBP2 IL18 ITM2A ITM2C JMJD6 JUN KDM5D KRT10 KRT17 KRT18 KRT23 KRT5 KRT7 LAPTM4B LDHB
LIMCH1 LSM1 MAOA MAOB MBNL2 MCAM MECOM MET MFAP3L MMP8 MMP9 MPZL2 MSX1 MT1E MT1F MT1G MT1H MT1M MT1X MYBL2 MYCBP NAT1 NCAM1 NDRG2 NDUFAB1
NEDD9 NPTX2 NRXN3 NUTF2 OGFOD3 ORC6 OXTR P2RY14 P3H2 PADI2 PCLAF PDE4D PER2 PLAAT1 PLAC8 PLOD2 PLS3 POLR1E PPME1 PPP1R1A PRAME PRIM2 PRKACB PROM1 PSMC3IP
PSTPIP2 PTGS2 PTP4A1 PTPRM PTS RAD51AP1 RBM3 RBP1 RCAN1 RELN RFWD3 RGCC RGS10 RPS4Y1 RRAS2 RRM2 RSL1D1 RUVBL1 S100A8 S100A9 SACS SCGB2A1 SELENOW SERPINA3 SERPINB7
SESN1 SFRP1 SHCBP1 SLC16A4 SLC26A2 SLC4A4 SLPI SMTN SMURF2 SNAPC1 SOSTDC1 SOX17 SPARCL1 SRGN SSR3 STK17A STK32B STOM SYNM TAGLN TFPI2 TGFA THBS1 TIPIN TMEM176B
TMEM47 TMEM59 TMSB15A TNFAIP3 TNFSF10 TOMM22 TPM1 TPM2 TSPAN13 TSPAN7 TSPYL5 TUBB6 TUFT1 TXNIP UGT2A3 UPK1B WFDC2 WIF1 WWTR1 YRDC ZBTB16 ZNF586 ZWINT

Gene list: Sertraline
